Organism: Homo sapiens
Source: Enrichr library LINCS L1000 Chem Pert
Set type: genes differentially expressed after treatment with a drug or compound
Resource: https://clue.io/

Up-regulated or higher (10):
ADH5 ALOX5AP ASRGL1 ATP2B2 CALY CMAS ITGA4 KCNMA1 NR3C1 ZNF329

Down-regulated or lower (21):
ADAMTS7, ALG12, ARHGAP25, ATF7IP, BHMT, CALU, CAPN10, CDC45, CYP2R1, EZH2, HOMER2, HSPH1, IL1B, LINC01565, NPY4R, POP4, RUVBL1, SH3BP5, ZNF783, ZNHIT2, ZNHIT6

Gene set: CPC006 A375 6H-bx-795-10.0
